# meprylcaine-6204

Organism: Homo sapiens
Source: Harmonizome dataset CMAP Signatures of Differentially Expressed Genes for Small Molecules
Set type: small molecule perturbation
Association: gene-small molecule associations by differential expression of gene following small molecule perturbation
Measurement: gene expression by microarray

Increased expression (99):
AKR1C1, ARFRP1, ARHGDIB, ARPIN, ARR3, ATN1, BABAM2, BCKDHB, BICRAL, CABP2, CAMKMT, CDC25A, CDH6, CDKAL1, CENPO, DAPK3, DLX2, DSC2, DSCAM, DYRK3, ENTPD1, ENTREP1, FGF6, FKBP8, GNG4,
GOSR1, GRM8, GULP1, GUSBP3, HCFC1, HOXC8, IL1B, ITSN1, KAT2A, KDM6B, KREMEN2, KYAT1, LMBR1L, LRRC14, LRRC23, MAX, MBD2, MEIS1, MFAP3L, MICAL1, MPPE1, MVP, NF2, NGLY1, NR4A2,
PATZ1, PAX2, PCIF1, PGBD5, PHLDB1, PIN4, PLCH1, POLL, PPP2R1B, PPP2R3A, PRELID3A, PRRG4, PTPN21, RAB11B, RASA3, RCN3, RPL10, RTN2, SCN1B, SEMA3F, SFTPB, SGSH, SLC19A1, SLC38A10, SMR3A,
SMTN, SRP72, STYK1, SUGP1, SVEP1, SYNGR1, TBX19, TFAP4, TK2, TNFAIP3, TRAFD1, TRAPPC14, TRIM14, TRPV1, UBE2L3, UBE3B, UBQLN4, WIZ, ZBTB7A, ZER1, ZMYND8, ZNF287, ZNF324, ZNF711

Decreased expression (95):
OR7E47P, MRM1, ZNF205, HOOK1, TRAPPC13, RASSF1, SLC37A1, THOP1, PTPN9, MRPL2, EDC4, KLHL12, ZNF271P, TOE1, FAM86C1P, CHMP6, ZNF562, TWF2, LHPP, HELZ, USP5, AKIP1, RWDD2A, SF3A3, RAD54L2,
NUDT13, SH2D4A, PPIP5K1, RHPN1-AS1, PRKX, STX5, DUSP5, GNA13, ZNF23, HOXC10, CLDN9, RAC3, HINFP, DEAF1, GTF3C5, MAGEF1, SEC61A2, KLF7, ZCWPW1, ZNHIT2, GMEB1, DHX57, XYLT2, PEX26, IKZF5,
BTF3P11, ZNF83, RSPH14, RAB3IL1, LRP5L, DGCR11, LMCD1, ROBO1, PLD3, RPS17P5, VWA1, EXOC2, NUP42, NECAP2, POLR3D, H2BC4, SKA1, C21orf91, HPSE, KCTD20, GTF2I, SARS2, PCSK7, PDZRN3, PROCR,
PARG, SCAI, FANCE, SREK1IP1, NR1H3, STAG3L4, LOC730101, PIBF1, QTRT1, AKR1C3, LY6G5C, ASPSCR1, RAPGEFL1, STXBP2, ZNF211, TMUB2, FBRS, VGF, PAFAH1B2, GPR19
